LJP005 MCF10A 3H-SB590885-3.33
Homo sapiens, Enrichr library LINCS L1000 Chem Pert

Set type: genes differentially expressed after treatment with a drug or compound
Resource: https://clue.io/

Up-regulated or higher (18):
- BRCA1 (BRCA1 DNA repair associated)
- CLCA2 (chloride channel accessory 2)
- FADS1 (fatty acid desaturase 1)
- FGFR4 (fibroblast growth factor receptor 4)
- FHL1 (four and a half LIM domains 1)
- GALNT3 (polypeptide N-acetylgalactosaminyltransferase 3)
- GSTA4 (glutathione S-transferase alpha 4)
- GSTP1 (glutathione S-transferase pi 1)
- ID1 (inhibitor of DNA binding 1)
- IDE (insulin degrading enzyme)
- IGFBP5 (insulin like growth factor binding protein 5)
- PEX11A (peroxisomal biogenesis factor 11 alpha)
- PRAF2 (PRA1 domain family member 2)
- SERPINE2 (serpin family E member 2)
- TFAP2B (transcription factor AP-2 beta)
- TM9SF3 (transmembrane 9 superfamily member 3)
- TNFSF10 (TNF superfamily member 10)
- WNT5A (Wnt family member 5A)

Down-regulated or lower (52):
AUTS2 BCAT1 BCL2A1 BHLHE41 CCL20 CCL8 CEACAM1 CEACAM7 CHI3L1 CRIM1 CTSK CXCL1 CXCL5 DCLK1 DUSP2 DUSP6 E2F2 EGR3 EIF2S3 ELF5 ENC1 FPGS FTH1 GABRP GNB1
GRIA2 HLA-DQB1 HNMT KCNJ2 KRT14 KRT17 KRT19 KRT23 LITAF LOX MYLK NID2 PI3 PTN RCAN1 RGS3 SAMD4A SCGB1D2 SCGB2A1 SCGB2A2 SELENBP1 SERPINB1 SFN SFRP4 SNAP25
STMN2 WFDC2
